Organism: Homo sapiens
Source: Harmonizome dataset CMAP Signatures of Differentially Expressed Genes for Small Molecules
Set type: small molecule perturbation
Association: gene-small molecule associations by differential expression of gene following small molecule perturbation
Measurement: gene expression by microarray

Increased expression (100):
ABCB9, ADRB2, ANGPTL4, AQP3, ARG2, ASMTL, ATP7A, AVPI1, BAIAP2, BAMBI, BMAL1, C8ORF60, CCN1, CCN2, CCNA1, CDC42EP3, CDKN1A, CHCHD7, CITED2, CLU, CORO1A, CPM, CRISPLD2, CTH, DDIT4,
DENND3, DIPK1A, DNAJB1, DNMT3B, DUSP1, DUSP10, DYRK3, ENPP1, EPPK1, FABP4, GADD45B, GEM, GLRX, GLS, GMCL1, GPRC5A, GTF2B, GUCY1B1, H1-10, H2BC8, HBEGF, HOXA1, HSPA2, IL11, INSIG1,
JUNB, KCNJ2, KIF5C, LIMA1, LMCD1, MAPKAPK2, MAST3, MBNL2, MLF1, MMP1, MOSPD2, MPP1, NEAT1, NEDD9, NEU1, NMT2, NPC1, OASL, PHKG2, PI4K2A, RAB11FIP1, RAB8B, RAI2, RGL1, RGS4,
RHOB, RSRP1, RTN2, SAT1, SERPINE1, SERPINI1, SH3GL3, SLC30A1, SREBF1, ST3GAL5, STC1, STOM, STX5, SYT1, SYT11, SYTL2, TAOK3, TBPL1, TJP3, TMEM47, TNFRSF10B, TUBB2B, TUFT1, ZFP36, ZNF324

Decreased expression (100):
- MID1IP1 (MID1 interacting protein 1)
- RHPN1-AS1 (RHPN1 antisense RNA 1)
- PTGFR (prostaglandin F receptor)
- FBXL15 (F-box and leucine rich repeat protein 15)
- LIF (LIF interleukin 6 family cytokine)
- INPP5E (inositol polyphosphate-5-phosphatase E)
- HOXA10 (homeobox A10)
- CASD1 (CAS1 domain sialic acid O acetyltransferase 1)
- GRPR (gastrin releasing peptide receptor)
- SLC35F2 (solute carrier family 35 member F2)
- PLPP3 (phospholipid phosphatase 3)
- MACROH2A2 (macroH2A.2 histone)
- LPAR1 (lysophosphatidic acid receptor 1)
- COG7 (component of oligomeric golgi complex 7)
- SNX15 (sorting nexin 15)
- FJX1 (four-jointed box kinase 1)
- TUBGCP5 (tubulin gamma complex component 5)
- VEGFC (vascular endothelial growth factor C)
- PTPN9 (protein tyrosine phosphatase non-receptor type 9)
- NUBP1 (NUBP iron-sulfur cluster assembly factor 1, cytosolic)
- HAS2 (hyaluronan synthase 2)
- RIN2 (Ras and Rab interactor 2)
- SNUPN (snurportin 1)
- KCNN4 (potassium calcium-activated channel subfamily N member 4)
- BCAR3 (BCAR3 adaptor protein, NSP family member)
- TLCD3A (TLC domain containing 3A)
- CTDSP1 (CTD small phosphatase 1)
- ARMC6 (armadillo repeat containing 6)
- COIL (coilin)
- TRIB3 (tribbles pseudokinase 3)
- RCC1L (RCC1 like)
- NFKBIA (NFKB inhibitor alpha)
- OARD1 (O-acyl-ADP-ribose deacylase 1)
- MSL2 (MSL complex subunit 2)
- ZMYM3 (zinc finger MYM-type containing 3)
- AKAP8 (A-kinase anchoring protein 8)
- RBM4B (RNA binding motif protein 4B)
- DHX35 (DEAH-box helicase 35)
- METTL4 (methyltransferase 4, N6-adenosine)
- MTPAP (mitochondrial poly(A) polymerase)
- MYD88 (MYD88 innate immune signal transduction adaptor)
- MEPCE (methylphosphate capping enzyme)
- SFMBT1 (Scm like with four mbt domains 1)
- ZNF32 (zinc finger protein 32)
- NRIP1 (nuclear receptor interacting protein 1)
- DDX31 (DEAD-box helicase 31)
- USP21 (ubiquitin specific peptidase 21)
- GUCY1A1 (guanylate cyclase 1 soluble subunit alpha 1)
- SNRNP40 (small nuclear ribonucleoprotein U5 subunit 40)
- SH3TC2 (SH3 domain and tetratricopeptide repeats 2)
- HMGA2 (high mobility group AT-hook 2)
- ZC3H4 (zinc finger CCCH-type containing 4)
- SETD1B (SET domain containing 1B, histone lysine methyltransferase)
- DENND4B (DENN domain containing 4B)
- SERPINH1 (serpin family H member 1)
- BHLHE41 (basic helix-loop-helix family member e41)
- UBL4A (ubiquitin like 4A)
- EEF1AKMT3 (EEF1A lysine methyltransferase 3)
- SMARCAL1 (SNF2 related chromatin remodeling annealing helicase 1)
- PRKX (protein kinase cAMP-dependent X-linked catalytic subunit)
- PEF1 (penta-EF-hand domain containing 1)
- TSSC4 (tumor suppressing subtransferable candidate 4)
- CLCN6 (Cl-/H+ antiporter 6)
- PAGR1 (PAXIP1 associated glutamate rich protein 1)
- MAGEA6 (MAGE family member A6)
- TGFB1I1 (transforming growth factor beta 1 induced transcript 1)
- ZNF232 (zinc finger protein 232)
- ZNF692 (zinc finger protein 692)
- DFFB (DNA fragmentation factor subunit beta)
- ARSJ (arylsulfatase family member J)
- NLRX1 (NLR family member X1)
- PLAU (plasminogen activator, urokinase)
- PSMD7 (proteasome 26S subunit, non-ATPase 7)
- ZNF16 (zinc finger protein 16)
- SMYD5 (SMYD family member 5)
- TRIM8 (tripartite motif containing 8)
- FOXA1 (forkhead box A1)
- AP5S1 (adaptor related protein complex 5 subunit sigma 1)
- SRSF4 (serine and arginine rich splicing factor 4)
- SMAGP (small cell adhesion glycoprotein)
- SCO2 (synthesis of cytochrome C oxidase 2)
- MED24 (mediator complex subunit 24)
- NFKB1 (nuclear factor kappa B subunit 1)
- FOSL1 (FOS like 1, AP-1 transcription factor subunit)
- ZZZ3 (zinc finger ZZ-type containing 3)
- CUL1 (cullin 1)
- LMNB1 (lamin B1)
- GTF2IRD1 (GTF2I repeat domain containing 1)
- KEAP1 (kelch like ECH associated protein 1)
- RNF220 (ring finger protein 220)
- FST (follistatin)
- TRIM13 (tripartite motif containing 13)
- UBTF (upstream binding transcription factor)
- ADNP (activity dependent neuroprotector homeobox)
- NME6 (NME/NM23 nucleoside diphosphate kinase 6)
- ZNF33B (zinc finger protein 33B)
- INHBB (inhibin subunit beta B)
- ITPKB (inositol-trisphosphate 3-kinase B)
- CIAO3 (cytosolic iron-sulfur assembly component 3)
- RPRD2 (regulation of nuclear pre-mRNA domain containing 2)

Gene set: trichostatin A-7555
